Gene list: 4EGI-1_CFPAC-1
Species: Homo sapiens
Database: Harmonizome dataset Tahoe Therapeutics Tahoe 100M Perturbation Atlas
Description: 4EGI-1 perturbation in CFPAC-1 cell line (Tahoe Therapeutics)
Set type: drug perturbation
Association: gene-drug perturbation associations by differential expression of gene following drug perturbation
Measurement: gene expression by RNA-seq

Increased expression (100):
SAMD4A, ITGA2, LAMC2, B2M, HIVEP2, NRG3, ZSWIM6, MYO1E, AHNAK2, MACF1, APP, HDAC9, PITPNC1, IGF2BP2, SYNE2, LPP, BACE2, DSPP, ABL2, EEF2, MT1E, NR3C1, ARHGAP5, VEGFA, PPARD,
MX1, SMAD3, HERC4, HSP90AB1, DCBLD2, LAMA4, TMC5, SVIL, ARHGAP26, TFPI, CMIP, DTNA, TGM2, VMP1, APLP2, DOCK5, FNDC3B, BAZ1A, OPTN, GULP1, PLEC, ZBTB20, EXT1, FNIP1, THSD4,
SEPTIN9, ALCAM, RAI14, MCL1, MYO5B, NABP1, ITGA3, GOLGB1, RASAL2, RPS12, IFIT2, NAV2, BCAR3, BPTF, RPS2, AGAP1, CDCP1, CSNK1A1, KTN1, RNF213, SGMS2, RAD51B, ARIH1, ZC3H12C, RAB10,
SP100, MAST4, DST, PPP1R15A, WWTR1, KIAA1217, RAPGEF2, NALF1, BCL2L1, EGFR, ABTB2, IMMP2L, PATJ, TBC1D8, CRIM1, GBE1, PSEN1, LAMC1, IFIT3, PABPC1, SQSTM1, NTN4, INTS6, GPATCH2L, KLF5

Decreased expression (100):
ERO1A, TMSB10, PTMA, HSPA5, NAMPT, MT1X, GAPDH, HSP90B1, TSC22D2, HIF1A, MMP7, WSB1, ITGB1, MT2A, FTL, RBM39, RBPJ, NPEPPS, FAM13A, PGK1, NDRG1, S100A6, FAM162A, ATP1B1, SCD,
PDIA3, OGA, CCNY, RTN4, KDM3A, IER3, USP3, H1-0, TOP1, TPT1, NUCKS1, F3, MEF2A, KDM5B, FLNB, UGCG, ZNF292, SLC5A3, RPLP1, IGFBP3, HILPDA, SPAG9, CP, RAB6A, RPL35A,
RAB1A, TFG, GNAS, CANX, TMSB4X, GARS1, POTEF, MARCHF6, SLC25A36, TMEM123, STRN3, LY6E, TOP2A, UBA6, CLINT1, TM4SF1, MAP1LC3B, ADAM9, PLAUR, ELL2, PDIA6, SLC38A1, SEMA4B, PTPN12, GPCPD1,
TRA2A, PLOD2, HELZ, COXFA4L3, ANXA2, GPRC5A, TMEM263, INSIG1, TBL1XR1, ARL6IP1, ASPH, LMAN1, RPS24, RPS21, PJA2, QKI, WDR45B, IFI16, RLF, KMT2E, IRAK3, ZMYND8, HSP90AA1, DYRK1A, CNOT2
